# Sivelestat (sodium tetrahydrate)_BT-474

Organism: Homo sapiens
Source: Harmonizome dataset Tahoe Therapeutics Tahoe 100M Perturbation Atlas
Set type: drug perturbation
Association: gene-drug perturbation associations by differential expression of gene following drug perturbation
Measurement: gene expression by RNA-seq

Sivelestat (sodium tetrahydrate) perturbation in BT-474 cell line (Tahoe Therapeutics)

Increased expression (100):
- ZMYND8 (zinc finger MYND-type containing 8)
- ASPH (aspartate beta-hydroxylase)
- NCOA3 (nuclear receptor coactivator 3)
- CEP250 (centrosomal protein 250)
- VMP1 (vacuole membrane protein 1)
- CLTC (clathrin heavy chain)
- SMYD3 (SET and MYND domain containing 3)
- TRPS1 (transcriptional repressor GATA binding 1)
- THSD4 (thrombospondin type 1 domain containing 4)
- CATSPERB (catsper channel auxiliary subunit beta)
- AGAP1 (ArfGAP with GTPase domain, ankyrin repeat and PH domain 1)
- CDK12 (cyclin dependent kinase 12)
- SRCIN1 (SRC kinase signaling inhibitor 1)
- TRIO (trio Rho guanine nucleotide exchange factor)
- ACACA (acetyl-CoA carboxylase alpha)
- LPP (LIM domain containing preferred translocation partner in lipoma)
- APP (amyloid beta precursor protein)
- LDHA (lactate dehydrogenase A)
- LIMCH1 (LIM and calponin homology domains 1)
- ITCH (itchy E3 ubiquitin protein ligase)
- ANKRD36C (ankyrin repeat domain 36C)
- PTK2 (protein tyrosine kinase 2)
- GRB10 (growth factor receptor bound protein 10)
- MYH9 (myosin heavy chain 9)
- NEDD4L (NEDD4 like E3 ubiquitin protein ligase)
- TBL1XR1 (TBL1X/Y related 1)
- KMT2C (lysine methyltransferase 2C)
- HNRNPA2B1 (heterogeneous nuclear ribonucleoprotein A2/B1)
- RAD51B (RAD51 paralog B)
- VCP (valosin containing protein)
- SAMD12 (sterile alpha motif domain containing 12)
- AHNAK (AHNAK nucleoprotein)
- IL1RAPL2 (interleukin 1 receptor accessory protein like 2)
- ASCC3 (activating signal cointegrator 1 complex subunit 3)
- PRRC2B (proline rich coiled-coil 2B)
- ENO1 (enolase 1)
- CTNND1 (catenin delta 1)
- PPP6R3 (protein phosphatase 6 regulatory subunit 3)
- CANX (calnexin)
- PGK1 (phosphoglycerate kinase 1)
- RARRES1 (retinoic acid receptor responder 1)
- MCL1 (MCL1 apoptosis regulator, BCL2 family member)
- TBC1D8 (TBC1 domain family member 8)
- CTNNA1 (catenin alpha 1)
- LASP1 (LIM and SH3 protein 1)
- DSPP (dentin sialophosphoprotein)
- PTPRK (protein tyrosine phosphatase receptor type K)
- SBF2 (SET binding factor 2)
- ATXN1 (ataxin 1)
- MDM2 (MDM2 proto-oncogene)
- ZBTB20 (zinc finger and BTB domain containing 20)
- PATJ (PATJ crumbs cell polarity complex component)
- TRAPPC9 (trafficking protein particle complex subunit 9)
- ZC3H11A (zinc finger CCCH-type containing 11A)
- DENND1A (DENN domain containing 1A)
- FBXL20 (F-box and leucine rich repeat protein 20)
- CEMIP (cell migration inducing hyaluronidase 1)
- ANXA2 (annexin A2)
- AHR (aryl hydrocarbon receptor)
- ZFAND3 (zinc finger AN1-type containing 3)
- ACSS2 (acyl-CoA synthetase short chain family member 2)
- STAT1 (signal transducer and activator of transcription 1)
- PLEC (plectin)
- NDRG1 (N-myc downstream regulated 1)
- RPS6KB1 (ribosomal protein S6 kinase B1)
- GMDS (GDP-mannose 4,6-dehydratase)
- SCD (stearoyl-CoA desaturase)
- ITGB6 (integrin subunit beta 6)
- DYNC1H1 (dynein cytoplasmic 1 heavy chain 1)
- TMTC2 (transmembrane O-mannosyltransferase targeting cadherins 2)
- TBC1D5 (TBC1 domain family member 5)
- DTNA (dystrobrevin alpha)
- PARP14 (poly(ADP-ribose) polymerase family member 14)
- TRPC4AP (transient receptor potential cation channel subfamily C member 4 associated protein)
- YAP1 (Yes1 associated transcriptional regulator)
- BBX (BBX high mobility group box domain containing)
- ARHGAP32 (Rho GTPase activating protein 32)
- STAU1 (staufen double-stranded RNA binding protein 1)
- ST3GAL1 (ST3 beta-galactoside alpha-2,3-sialyltransferase 1)
- NEBL (nebulette)
- TMEM123 (transmembrane protein 123)
- MYO5B (myosin VB)
- MYOF (myoferlin)
- MLLT6 (MLLT6, PHD finger containing)
- ITGB1 (integrin subunit beta 1)
- HNRNPC (heterogeneous nuclear ribonucleoprotein C)
- FAM168A (family with sequence similarity 168 member A)
- DDX5 (DEAD-box helicase 5)
- BCAS3 (BCAS3 microtubule associated cell migration factor)
- RABGAP1 (RAB GTPase activating protein 1)
- ERBB2 (erb-b2 receptor tyrosine kinase 2)
- TPD52 (tumor protein D52)
- SHANK2 (SH3 and multiple ankyrin repeat domains 2)
- DNAH14 (dynein axonemal heavy chain 14)
- UBR5 (ubiquitin protein ligase E3 component n-recognin 5)
- HUWE1 (HECT, UBA and WWE domain containing E3 ubiquitin protein ligase 1)
- GNPDA1 (glucosamine-6-phosphate deaminase 1)
- SPTAN1 (spectrin alpha, non-erythrocytic 1)
- FNDC3B (fibronectin type III domain containing 3B)
- USP9X (ubiquitin specific peptidase 9 X-linked)

Decreased expression (100):
MT2A RPL23 HSP90AA1 RPL19 PTMA GAPDH S100A8 FTH1 TMSB10 S100A9 RPL35A YWHAB GRB7 AREG RPS19 LOC102724023 FTL ACTG1 RPS6 CALM1 B2M SLC38A1 EIF1 S100A14 RPS8
RPL12 MUC6 S100A6 TPT1 HMGCS1 RPS29 RPS27 MARCKS RPL8 HMGB1 EGR1 SERPINB4 RPLP1 RPL35 RPL36 RPL26 RPL32 UQCRB NFKBIA S100A7 RPL9 MYL12B SERPINA3 VIM ELF3
RPL37 RPL34 ITGA2 COXFA4 SERPINB3 COX8A GNAS SET RPS13 MT1X RPL30 PABPN1 PPDPF RPS12 EIF5B RPLP2 RPL28 MIEN1 CHCHD2 ID1 RPS16 LRP1B RPS27A RPS21 KLF6
RPS23 GPC5 UBE2B LMNA PNRC1 SPTSSA CCNI S100P ZFP36 RPL37A RPS3 PFDN4 RPL11 RPL36A SERF2 COX6C RPS15 DYNLRB1 ANP32B SEPTIN7 COX4I1 RPS20 CNRIP1 HSPB1 S100A11
